Organism: Homo sapiens
Source: Harmonizome dataset LINCS L1000 CMAP Signatures of Differentially Expressed Genes for Small Molecules
Set type: small molecule perturbation
Association: gene-small molecule associations by differential expression of gene following small molecule perturbation
Measurement: gene expression by L1000 assay

Increased expression (73):
- AGA (aspartylglucosaminidase)
- AIDA (axin interactor, dorsalization associated)
- ALDH2 (aldehyde dehydrogenase 2 family member)
- ALOX5AP (arachidonate 5-lipoxygenase activating protein)
- ANXA4 (annexin A4)
- APLP1 (amyloid beta precursor like protein 1)
- AREG (amphiregulin)
- CALD1 (caldesmon 1)
- CD52 (CD52 molecule)
- CLC (Charcot-Leyden crystal galectin)
- COL11A1 (collagen type XI alpha 1 chain)
- COL1A2 (collagen type I alpha 2 chain)
- COL3A1 (collagen type III alpha 1 chain)
- COL6A1 (collagen type VI alpha 1 chain)
- CSTA (cystatin A)
- CYBRD1 (cytochrome b reductase 1)
- DCN (decorin)
- DDX60 (DExD/H-box helicase 60)
- DKK3 (dickkopf Wnt signaling pathway inhibitor 3)
- DOK5 (docking protein 5)
- DPYSL3 (dihydropyrimidinase like 3)
- ECM1 (extracellular matrix protein 1)
- EIF5A (eukaryotic translation initiation factor 5A)
- EMP1 (epithelial membrane protein 1)
- EREG (epiregulin)
- FLRT2 (fibronectin leucine rich transmembrane protein 2)
- FN1 (fibronectin 1)
- FOXF1 (forkhead box F1)
- GJA1 (gap junction protein alpha 1)
- GULP1 (GULP PTB domain containing engulfment adaptor 1)
- HERC6 (HECT and RLD domain containing E3 ubiquitin protein ligase family member 6)
- HPGD (15-hydroxyprostaglandin dehydrogenase)
- IER3 (immediate early response 3)
- IFI6 (interferon alpha inducible protein 6)
- IFIT1 (interferon induced protein with tetratricopeptide repeats 1)
- IFITM1 (interferon induced transmembrane protein 1)
- IFITM2 (interferon induced transmembrane protein 2)
- INA (internexin neuronal intermediate filament protein alpha)
- ISG15 (ISG15 ubiquitin like modifier)
- LCN2 (lipocalin 2)
- LTB (lymphotoxin beta)
- MAOA (monoamine oxidase A)
- MDFIC (MyoD family inhibitor domain containing)
- MEIS2 (Meis homeobox 2)
- MSN (moesin)
- MX1 (MX dynamin like GTPase 1)
- NLRP2 (NLR family pyrin domain containing 2)
- NSG1 (neuronal vesicle trafficking associated 1)
- PBX3 (PBX homeobox 3)
- PSPH (phosphoserine phosphatase)
- QDPR (quinoid dihydropteridine reductase)
- RARRES2 (retinoic acid receptor responder 2)
- RBP1 (retinol binding protein 1)
- S100A8 (S100 calcium binding protein A8)
- S100A9 (S100 calcium binding protein A9)
- SAT1 (spermidine/spermine N1-acetyltransferase 1)
- SCG2 (secretogranin II)
- SCNN1A (sodium channel epithelial 1 subunit alpha)
- SLC75A1 (solute carrier family 75 member 1)
- SPARC (secreted protein acidic and cysteine rich)
- SPON1 (spondin 1)
- SRPX (sushi repeat containing protein X-linked)
- TFPI2 (tissue factor pathway inhibitor 2)
- THY1 (Thy-1 cell surface antigen)
- TM4SF1 (transmembrane 4 L six family member 1)
- TMEM45A (transmembrane protein 45A)
- TPM1 (tropomyosin 1)
- TPM2 (tropomyosin 2)
- UCHL1 (ubiquitin C-terminal hydrolase L1)
- VIM (vimentin)
- VTCN1 (V-set domain containing T cell activation inhibitor 1)
- XAF1 (XIAP associated factor 1)
- ZSCAN18 (zinc finger and SCAN domain containing 18)

Decreased expression (123):
- DCLRE1C (DNA cross-link repair 1C)
- CCDC86 (coiled-coil domain containing 86)
- GABPB1 (GA binding protein transcription factor subunit beta 1)
- UPF2 (UPF2 regulator of nonsense mediated mRNA decay)
- CDKN1B (cyclin dependent kinase inhibitor 1B)
- ACBD3 (acyl-CoA binding domain containing 3)
- CHSY1 (chondroitin sulfate synthase 1)
- BRPF1 (bromodomain and PHD finger containing 1)
- CXCL9 (C-X-C motif chemokine ligand 9)
- WEE1 (WEE1 G2 checkpoint kinase)
- EIF5 (eukaryotic translation initiation factor 5)
- EPHA3 (EPH receptor A3)
- BAZ1A (bromodomain adjacent to zinc finger domain 1A)
- NUFIP1 (nuclear FMR1 interacting protein 1)
- WSB1 (WD repeat and SOCS box containing 1)
- ZBTB35 (zinc finger and BTB domain containing 35)
- NUP153 (nucleoporin 153)
- RRS1 (regulator of ribosome synthesis 1)
- CEBPB (CCAAT enhancer binding protein beta)
- IER5 (immediate early response 5)
- MSH6 (mutS homolog 6)
- MCM10 (minichromosome maintenance 10 replication initiation factor)
- AFF1 (ALF transcription elongation factor 1)
- WAC (WW domain containing adaptor with coiled-coil)
- DKK1 (dickkopf Wnt signaling pathway inhibitor 1)
- N4BP2L2 (NEDD4 binding protein 2 like 2)
- ZFP36L2 (ZFP36 like 2 zinc finger CCCH-type)
- JMJD6 (jumonji domain containing 6, arginine demethylase and lysine hydroxylase)
- MTMR4 (myotubularin related protein 4)
- TGIF1 (TGFB induced factor homeobox 1)
- SYNJ2 (synaptojanin 2)
- BAG3 (BAG cochaperone 3)
- XBP1 (X-box binding protein 1)
- NOTCH2NLA (notch 2 N-terminal like A)
- TBX2 (T-box transcription factor 2)
- TOB2 (transducer of ERBB2, 2)
- DBF4 (DBF4-CDC7 kinase regulatory subunit)
- UCP2 (uncoupling protein 2)
- TRIM33 (tripartite motif containing 33)
- KIF14 (kinesin family member 14)
- ASF1A (anti-silencing function 1A histone chaperone)
- TFF1 (trefoil factor 1)
- CDK7 (cyclin dependent kinase 7)
- CCNA2 (cyclin A2)
- ADO (2-aminoethanethiol dioxygenase)
- DYRK1A (dual specificity tyrosine phosphorylation regulated kinase 1A)
- CREBBP (CREB binding lysine acetyltransferase)
- RBM15 (RNA binding motif protein 15)
- DNAJB1 (DnaJ heat shock protein family (Hsp40) member B1)
- RNMT (RNA guanine-7 methyltransferase)
- JADE2 (jade family PHD finger 2)
- PDGFA (platelet derived growth factor subunit A)
- TASOR2 (transcription activation suppressor family member 2)
- TLK2 (tousled like kinase 2)
- TIMM9 (translocase of inner mitochondrial membrane 9)
- RRP1B (ribosomal RNA processing 1B)
- NRIP1 (nuclear receptor interacting protein 1)
- HERPUD1 (homocysteine inducible ER protein with ubiquitin like domain 1)
- ISG20L2 (interferon stimulated exonuclease gene 20 like 2)
- TSKU (tsukushi, small leucine rich proteoglycan)
- UTP3 (UTP3 small subunit processome component)
- ASXL2 (ASXL transcriptional regulator 2)
- 1060P11.3
- NOP2 (NOP2 nucleolar protein)
- IGHM (immunoglobulin heavy constant mu)
- ADNP (activity dependent neuroprotector homeobox)
- KAT6A (lysine acetyltransferase 6A)
- BAMBI (BMP and activin membrane bound inhibitor)
- SCAF8 (SR-related CTD associated factor 8)
- RAD9A (RAD9 checkpoint clamp component A)
- PER2 (period circadian regulator 2)
- PPM1D (protein phosphatase, Mg2+/Mn2+ dependent 1D)
- SLC6A14 (solute carrier family 6 member 14)
- FOXJ3 (forkhead box J3)
- SLC19A2 (solute carrier family 19 member 2)
- ADNP2 (ADNP homeobox 2)
- NET1 (neuroepithelial cell transforming 1)
- SUV39H1 (SUV39H1 histone lysine methyltransferase)
- SLC5A3 (solute carrier family 5 member 3)
- EXOSC4 (exosome component 4)
- COIL (coilin)
- CHD1 (chromodomain helicase DNA binding protein 1)
- ZCCHC8 (zinc finger CCHC-type containing 8)
- TIPARP (TCDD inducible poly(ADP-ribose) polymerase)
- CEBPA (CCAAT enhancer binding protein alpha)
- TGFBR2 (transforming growth factor beta receptor 2)
- AURKA (aurora kinase A)
- SMG8 (SMG8 nonsense mediated mRNA decay factor)
- ESR1 (estrogen receptor 1)
- ARID4B (AT-rich interaction domain 4B)
- COL15A1 (collagen type XV alpha 1 chain)
- BLCAP (BLCAP apoptosis inducing factor)
- CDCA4 (cell division cycle associated 4)
- NOL11 (nucleolar protein 11)
- AGO2 (argonaute RISC catalytic component 2)
- MED13 (mediator complex subunit 13)
- NCK1 (NCK adaptor protein 1)
- ZC3H4 (zinc finger CCCH-type containing 4)
- RAP2B (RAP2B, member of RAS oncogene family)
- FGF13 (fibroblast growth factor 13)
- FBXO11 (F-box protein 11)
- FOXO3 (forkhead box O3)
- LSG1 (large 60S subunit nuclear export GTPase 1)
- TBP (TATA-box binding protein)
- ARL4A (ARF like GTPase 4A)
- NUP62 (nucleoporin 62)
- PIK3R1 (phosphoinositide-3-kinase regulatory subunit 1)
- SLC30A1 (solute carrier family 30 member 1)
- HOXC6 (homeobox C6)
- TSC22D2 (TSC22 domain family member 2)
- ZCCHC2 (zinc finger CCHC-type containing 2)
- HNRNPA1 (heterogeneous nuclear ribonucleoprotein A1)
- NCOA3 (nuclear receptor coactivator 3)
- TFAP2C (transcription factor AP-2 gamma)
- MSL2 (MSL complex subunit 2)
- GATA3 (GATA binding protein 3)
- ZMYM2 (zinc finger MYM-type containing 2)
- PPM1B (protein phosphatase, Mg2+/Mn2+ dependent 1B)
- GEMIN4 (gem nuclear organelle associated protein 4)
- TAF5 (TATA-box binding protein associated factor 5)
- PSMD12 (proteasome 26S subunit, non-ATPase 12)
- NXT1 (nuclear transport factor 2 like export factor 1)
- PATZ1 (POZ/BTB and AT hook containing zinc finger 1)

Gene list: BRD-K01896723_2-morpholino-N-((5-nitro-1H-benzo[d]imidazol-2-yl)methyl)-9-(thiophen-3-yl)-9H-purin-6-amine_MCF7_6.0_h_10.0_um
